Organism: Homo sapiens
Source: Enrichr library Table Mining of CRISPR Studies
Set type: hits from tables of published CRISPR screens

Genes (10):
AK2 ATG5 ATG7 FAS G6PC3 G6PD MTOR NAMPT POLG SDHB

Set: Neutrophil distinct regulating metabolism functions, PMC6764236 (Table2)
Study: PMC6764236
